Organism: Homo sapiens
Source: Enrichr library LINCS L1000 Chem Pert
Set type: genes differentially expressed after treatment with a drug or compound
Resource: https://clue.io/

Up-regulated or higher (132):
- ABCE1 (ATP binding cassette subfamily E member 1)
- ABI2 (abl interactor 2)
- ACO2 (aconitase 2)
- ADRA1A (adrenoceptor alpha 1A)
- AGER (advanced glycosylation end-product specific receptor)
- AKTIP (AKT interacting protein)
- ALOX5AP (arachidonate 5-lipoxygenase activating protein)
- AMPH (amphiphysin)
- ANKRA2 (ankyrin repeat family A member 2)
- APMAP (adipocyte plasma membrane associated protein)
- ARHGAP33 (Rho GTPase activating protein 33)
- ARSD (arylsulfatase D)
- ASB4 (ankyrin repeat and SOCS box containing 4)
- ASPN (asporin)
- ATOSB (atos homolog B)
- ATP1B2 (ATPase Na+/K+ transporting subunit beta 2)
- ATP2A3 (ATPase sarcoplasmic/endoplasmic reticulum Ca2+ transporting 3)
- ATP2B1 (ATPase plasma membrane Ca2+ transporting 1)
- ATP2B2 (ATPase plasma membrane Ca2+ transporting 2)
- ATP2B3 (ATPase plasma membrane Ca2+ transporting 3)
- ATP6V0E1 (ATPase H+ transporting V0 subunit e1)
- BABAM2 (BRISC and BRCA1 A complex member 2)
- BAZ2A (bromodomain adjacent to zinc finger domain 2A)
- BCLAF1 (BCL2 associated transcription factor 1)
- BFSP1 (beaded filament structural protein 1)
- CASQ2 (calsequestrin 2)
- CCDC91 (coiled-coil domain containing 91)
- CCHCR1 (coiled-coil alpha-helical rod protein 1)
- CCKAR (cholecystokinin A receptor)
- CCNC (cyclin C)
- CCND3 (cyclin D3)
- CD163 (CD163 molecule)
- CD24 (CD24 molecule)
- CDC14B (cell division cycle 14B)
- CHML (CHM like Rab escort protein)
- CLIP1 (CAP-Gly domain containing linker protein 1)
- CMAS (cytidine monophosphate N-acetylneuraminic acid synthetase)
- CNOT3 (CCR4-NOT transcription complex subunit 3)
- CNOT8 (CCR4-NOT transcription complex subunit 8)
- CREBBP (CREB binding lysine acetyltransferase)
- CTSZ (cathepsin Z)
- CYP2E1 (cytochrome P450 family 2 subfamily E member 1)
- DCAF11 (DDB1 and CUL4 associated factor 11)
- DNAH6 (dynein axonemal heavy chain 6)
- DNAI2 (dynein axonemal intermediate chain 2)
- DPF2 (double PHD fingers 2)
- DRD1 (dopamine receptor D1)
- DYNC1LI2 (dynein cytoplasmic 1 light intermediate chain 2)
- EBF2 (EBF transcription factor 2)
- ENPP1 (ectonucleotide pyrophosphatase/phosphodiesterase 1)
- EPS15 (epidermal growth factor receptor pathway substrate 15)
- ETF1 (eukaryotic translation termination factor 1)
- FAM234B (family with sequence similarity 234 member B)
- FGA (fibrinogen alpha chain)
- FKBP1A (FKBP prolyl isomerase 1A)
- GAPDH (glyceraldehyde-3-phosphate dehydrogenase)
- GMFB (glia maturation factor beta)
- GOLGA1 (golgin A1)
- HEBP1 (heme binding protein 1)
- HLA-DRA (major histocompatibility complex, class II, DR alpha)
- HLF (HLF transcription factor, PAR bZIP family member)
- HLTF (helicase like transcription factor)
- HSPG2 (heparan sulfate proteoglycan 2)
- IDUA (alpha-L-iduronidase)
- IFI44L (interferon induced protein 44 like)
- IFT122 (intraflagellar transport 122)
- IFT81 (intraflagellar transport 81)
- IGHM (immunoglobulin heavy constant mu)
- IL16 (interleukin 16)
- IL27RA (interleukin 27 receptor subunit alpha)
- ING1 (inhibitor of growth family member 1)
- ITCH (itchy E3 ubiquitin protein ligase)
- ITGA2 (integrin subunit alpha 2)
- ITGA2B (integrin subunit alpha 2b)
- ITGB4 (integrin subunit beta 4)
- ITSN1 (intersectin 1)
- KBTBD2 (kelch repeat and BTB domain containing 2)
- KCND3 (potassium voltage-gated channel subfamily D member 3)
- KIAA0894
- KRT34 (keratin 34)
- LAMB4 (laminin subunit beta 4)
- LHCGR (luteinizing hormone/choriogonadotropin receptor)
- LOX (lysyl oxidase)
- MAP3K3 (mitogen-activated protein kinase kinase kinase 3)
- MIS18A (MIS18 kinetochore protein A)
- MTCL2 (microtubule crosslinking factor 2)
- MYO1F (myosin IF)
- MYOZ2 (myozenin 2)
- NABP1 (nucleic acid binding protein 1)
- NALF2 (NALCN channel auxiliary factor 2)
- NEMP1 (nuclear envelope integral membrane protein 1)
- NPBWR2 (neuropeptides B and W receptor 2)
- NPR2 (natriuretic peptide receptor 2)
- NR0B1 (nuclear receptor subfamily 0 group B member 1)
- NR0B2 (nuclear receptor subfamily 0 group B member 2)
- NR2E3 (nuclear receptor subfamily 2 group E member 3)
- NR3C1 (nuclear receptor subfamily 3 group C member 1)
- NRG1 (neuregulin 1)
- NRIP3 (nuclear receptor interacting protein 3)
- NRXN2 (neurexin 2)
- OR10J1 (olfactory receptor family 10 subfamily J member 1)
- OR7A5 (olfactory receptor family 7 subfamily A member 5)
- OSM (oncostatin M)
- PCLAF (PCNA clamp associated factor)
- PGGT1B (protein geranylgeranyltransferase type I subunit beta)
- PGRMC1 (progesterone receptor membrane component 1)
- PIP4K2A (phosphatidylinositol-5-phosphate 4-kinase type 2 alpha)
- PMP22 (peripheral myelin protein 22)
- PPP1CA (protein phosphatase 1 catalytic subunit alpha)
- PPP2R5D (protein phosphatase 2 regulatory subunit B'delta)
- PREPL (prolyl endopeptidase like)
- PRPF18 (pre-mRNA processing factor 18)
- PSMG1 (proteasome assembly chaperone 1)
- PVR (PVR cell adhesion molecule)
- PYY (peptide YY)
- RARB (retinoic acid receptor beta)
- RASGRP2 (RAS guanyl releasing protein 2)
- REEP4 (receptor accessory protein 4)
- RETREG2 (reticulophagy regulator family member 2)
- RIPOR1 (RHO family interacting cell polarization regulator 1)
- RREB1 (ras responsive element binding protein 1)
- SHTN1 (shootin 1)
- SPAG1 (sperm associated antigen 1)
- SYNRG (synergin gamma)
- TAF1A (TATA-box binding protein associated factor, RNA polymerase I subunit A)
- TAF4 (TATA-box binding protein associated factor 4)
- TAPBPL (TAP binding protein like)
- TBC1D1 (TBC1 domain family member 1)
- THAP1 (THAP domain containing 1)
- TMEM161A (transmembrane protein 161A)
- TSKU (tsukushi, small leucine rich proteoglycan)
- WASHC3 (WASH complex subunit 3)

Down-regulated or lower (135):
- ADCY3 (adenylate cyclase 3)
- GNAT1 (G protein subunit alpha transducin 1)
- CHRNG (cholinergic receptor nicotinic gamma subunit)
- ARF1 (ARF GTPase 1)
- ASB1 (ankyrin repeat and SOCS box containing 1)
- BACH1 (BTB domain and CNC homolog 1)
- ELMO1 (engulfment and cell motility 1)
- CEP83 (centrosomal protein 83)
- ZRSR2 (zinc finger CCCH-type, RNA binding motif and serine/arginine rich 2)
- BTN3A1 (butyrophilin subfamily 3 member A1)
- PLA2G15 (phospholipase A2 group XV)
- GNAO1 (G protein subunit alpha o1)
- GPATCH3 (G-patch domain containing 3)
- KIF2C (kinesin family member 2C)
- CHD9 (chromodomain helicase DNA binding protein 9)
- CHIC2 (cysteine rich hydrophobic domain 2)
- CYP4A11 (cytochrome P450 family 4 subfamily A member 11)
- AMACR (alpha-methylacyl-CoA racemase)
- ZNF783 (zinc finger protein 783)
- CYP2C9 (cytochrome P450 family 2 subfamily C member 9)
- TRIB3 (tribbles pseudokinase 3)
- ZPBP (zona pellucida binding protein)
- CDKL5 (cyclin dependent kinase like 5)
- VPS28 (VPS28 subunit of ESCRT-I)
- GRM4 (glutamate metabotropic receptor 4)
- FRAT1 (FRAT regulator of Wnt signaling pathway 1)
- EGR4 (early growth response 4)
- FOXG1 (forkhead box G1)
- GFPT1 (glutamine--fructose-6-phosphate transaminase 1)
- ALMS1 (ALMS1 centrosome and basal body associated protein)
- GFI1B (growth factor independent 1B transcriptional repressor)
- ZNHIT2 (zinc finger HIT-type containing 2)
- FBXW4P1 (F-box and WD repeat domain containing 4 pseudogene 1)
- COL4A3 (collagen type IV alpha 3 chain)
- FERMT2 (FERM domain containing kindlin 2)
- EID1 (EP300 interacting inhibitor of differentiation 1)
- PHKG2 (phosphorylase kinase catalytic subunit gamma 2)
- NRAS (NRAS proto-oncogene, GTPase)
- DROSHA (drosha ribonuclease III)
- VAT1 (vesicle amine transport 1)
- METRN (meteorin, glial cell differentiation regulator)
- NPRL2 (NPR2 like, GATOR1 complex subunit)
- AASDHPPT (aminoadipate-semialdehyde dehydrogenase-phosphopantetheinyl transferase)
- ADSL (adenylosuccinate lyase)
- ACOT7 (acyl-CoA thioesterase 7)
- PSME2 (proteasome activator subunit 2)
- COL4A6 (collagen type IV alpha 6 chain)
- GMPR2 (guanosine monophosphate reductase 2)
- OARD1 (O-acyl-ADP-ribose deacylase 1)
- EBP (EBP cholestenol delta-isomerase)
- ZNHIT6 (zinc finger HIT-type containing 6)
- COL5A1 (collagen type V alpha 1 chain)
- COA1 (cytochrome c oxidase assembly factor 1)
- FGF18 (fibroblast growth factor 18)
- FLOT1 (flotillin 1)
- FFAR2 (free fatty acid receptor 2)
- DNAJC8 (DnaJ heat shock protein family (Hsp40) member C8)
- KXD1 (KxDL motif containing 1)
- DAXX (death domain associated protein)
- RPN1 (ribophorin I)
- ELAVL1 (ELAV like RNA binding protein 1)
- NR1H2 (nuclear receptor subfamily 1 group H member 2)
- IL1B (interleukin 1 beta)
- C2CD2 (C2 calcium dependent domain containing 2)
- DHX38 (DEAH-box helicase 38)
- GTF2A1 (general transcription factor IIA subunit 1)
- GK (glycerol kinase)
- CENPS (centromere protein S)
- COL10A1 (collagen type X alpha 1 chain)
- CD47 (CD47 molecule)
- AHI1 (Abelson helper integration site 1)
- GOLGA7 (golgin A7)
- H2AC8 (H2A clustered histone 8)
- TFDP1 (transcription factor Dp-1)
- MAMLD1 (mastermind like domain containing 1)
- RUVBL1 (RuvB like AAA ATPase 1)
- APPBP2 (amyloid beta precursor protein binding protein 2)
- ZZEF1 (zinc finger ZZ-type and EF-hand domain containing 1)
- ZSCAN12 (zinc finger and SCAN domain containing 12)
- CREBZF (CREB/ATF bZIP transcription factor)
- FBLN1 (fibulin 1)
- ANK2 (ankyrin 2)
- CLDN9 (claudin 9)
- ATG12 (autophagy related 12)
- ARHGEF40 (Rho guanine nucleotide exchange factor 40)
- LSM5 (LSM5 homolog, U6 small nuclear RNA and mRNA degradation associated)
- BHMT (betaine--homocysteine S-methyltransferase)
- JPT2 (Jupiter microtubule associated homolog 2)
- FPR3 (formyl peptide receptor 3)
- CENPM (centromere protein M)
- HES1 (hes family bHLH transcription factor 1)
- ANKRD27 (ankyrin repeat domain 27)
- CXCL1 (C-X-C motif chemokine ligand 1)
- PCM1 (pericentriolar material 1)
- GSTA1 (glutathione S-transferase alpha 1)
- ZC2HC1C (zinc finger C2HC-type containing 1C)
- TSPAN3 (tetraspanin 3)
- MCOLN1 (mucolipin TRP cation channel 1)
- DEGS1 (delta 4-desaturase, sphingolipid 1)
- PPP1R17 (protein phosphatase 1 regulatory subunit 17)
- CAMSAP2 (calmodulin regulated spectrin associated protein family member 2)
- FUBP1 (far upstream element binding protein 1)
- GAP43 (growth associated protein 43)
- CAPNS1 (calpain small subunit 1)
- AMBN (ameloblastin)
- NENF (neudesin neurotrophic factor)
- MTERF3 (mitochondrial transcription termination factor 3)
- C3 (complement C3)
- VAPB (VAMP associated protein B and C)
- GUCA2B (guanylate cyclase activator 2B)
- BABAM2 (BRISC and BRCA1 A complex member 2)
- RFC5 (replication factor C subunit 5)
- FGFR2 (fibroblast growth factor receptor 2)
- ATM (ATM serine/threonine kinase)
- RFC2 (replication factor C subunit 2)
- FGL2 (fibrinogen like 2)
- BHLHE40 (basic helix-loop-helix family member e40)
- ILK (integrin linked kinase)
- EGFR (epidermal growth factor receptor)
- CDH18 (cadherin 18)
- RNH1 (ribonuclease/angiogenin inhibitor 1)
- ZNF787 (zinc finger protein 787)
- CD86 (CD86 molecule)
- ZNF79 (zinc finger protein 79)
- BAD (BCL2 associated agonist of cell death)
- FOXO4 (forkhead box O4)
- ARHGAP25 (Rho GTPase activating protein 25)
- FBXL6 (F-box and leucine rich repeat protein 6)
- ZNHIT3 (zinc finger HIT-type containing 3)
- DDX23 (DEAD-box helicase 23)
- ATP5MJ (ATP synthase membrane subunit j)
- OXCT1 (3-oxoacid CoA-transferase 1)
- ZYX (zyxin)
- ARG2 (arginase 2)
- HROB (homologous recombination factor with OB-fold)

Gene set: CPC001 PC3 6H-jak3 inhibitor vi-10.0
